Organism: Homo sapiens
Source: Harmonizome dataset Carcinogenome Chemical Perturbation Carcinogenicity Signatures
Set type: small molecule perturbation
Association: gene-small molecule perturbation associations by differential expression of gene following small molecule perturbation
Measurement: gene expression by L1000 assay

Increased expression (339):
RELB, OXCT1, ETS1, CDPF1, MAP7, CXCL2, KIFBP, EDN1, INPP4B, LPAR2, E2F2, NR1H2, LOXL1, TAC4, RPP38, SLC25A13, BACE2, LCN2, HLA-DRA, CCNF, CBR1, STX1A, CCL2, JADE2, POLR2I,
LAGE3, BTK, TIAM1, MLLT11, SNAP25, LOC122526780, EGF, GRWD1, SATB1, ABCB6, SLC27A3, DNMT3A, MYLK, DCUN1D4, CCDC85B, GSTZ1, PRR15L, INSIG1, COL4A1, IKZF1, PEX11A, GTF3C5, FZD7, DYRK3, HERC6,
SLC35A3, TRAPPC6A, MZB1, GET1, HDGFL3, TREM1, CAPN1, GPATCH8, NAP1L4, RBM15B, DOK3, TSSC4, FOS, ATAD3A, CER1, GDF3, FCHO1, SERPINI1, FOXH1, KCNK1, SMARCD2, PARP1, PIM2, STXBP1, CHMP6,
SDHB, CRTAP, ZBTB7B, SERTAD3, AP1M2, STAMBP, COL5A1, HLA-DMA, MED9, SIRT1, P2RX1, SLC1A4, GATA3, SH3BP1, GJC2, SERHL2, IKBKE, ADO, IGFBP3, RORC, AGL, HOOK2, PRRX2, PIAS4, LRP10,
ERCC2, MEPCE, SPAG7, RBM38, HBZ, UFSP2, SLC25A22, EML2, PUF60, RESF1, LEFTY2, HNRNPM, NUP133, RAX, PRKCG, SARAF, RNF39, IGFLR1, ZC4H2, CHST2, MED22, PON3, ADM2, ABCF1, RPS6KB2,
ARSA, ST3GAL5, WDR62, CNPY3, CCIN, RIC8A, LYL1, OSBP2, LIN28A, GJA3, DKKL1, CXCL3, SPTBN4, TRIM66, CLASRP, CHERP, GPER1, OSGEP, BCL3, FLNB, REXO4, CD79B, TRAM2, DDX6, P2RX5,
PRMT7, GNA15, XRCC6, DNM2, SEMA7A, DNM1L, PBXIP1, SLC6A7, EDN2, EEIG1, DEPTOR, SPINT2, SHBG, NDOR1, LRIG3, AKR7A3, NFE2L2, PDCD1, KIF20A, GPT, HDAC3, VGLL4, PRSS16, ABCD3, AQP6,
GATA1, EVL, ZCWPW1, PRLH, RALGDS, ZNF84, SLC66A3, EVX1, FGFR3, EFNA4, SEPHS1, MAEA, POU5F1, YKT6, VAV1, MB, OVOL3, TCF3, BUB1B, CA8, BARX1, SLC12A9, ALG6, LFNG, CENPC,
GDPD2, SLC22A17, PTTG1IP, LAS1L, DHRS4, C2CD5, PAIP2B, ZNF180, GUCA1B, PCDHGA10, NEUROG3, CHRND, VPREB1, EPHX3, AMHR2, DNASE1L2, CCKBR, DCHS2, SAMD4B, SIRT7, DNAJB2, AATF, PFKL, TMEM223, MATK,
ALDH3B2, LDAF1, MAPK7, NEUROD2, KCTD15, COLGALT1, UNC93B1, HOXB1, NAP1L3, NPY4R2, TNS4, PPM1F, OAZ3, APBA1, MYH9, PARP16, TCL1A, SPTB, ID4, CBR4, INPPL1, TREX2, OVOL1, RHOH, GHR,
CYCS, RIGI, FMNL1, PDE1B, MARCKSL1, PAX1, CA12, CENPE, TRMT2A, SIRT3, HPGDS, CACNA1A, DIAPH1, GRAMD4, CD81, KCNAB3, UCN, SPI1, ZFTA, TENT4A, OXT, PPP4R3A, BANK1, RSU1, GNG13,
GCHFR, CD19, DCAF11, PKP3, GPR27, TNFRSF4, ACSM3, FNBP1L, TPSD1, GTPBP6, CRTC1, N4BP3, B3GNT4, HAPLN2, TREH, ECHS1, HLA-DRB1, ACTN3, SOCS1, USPL1, CEP70, DAGLA, GNG7, LHX5, SSX5,
TET3, USH1C, CEND1, QPCTL, SHC1, PPP1R13L, MYL4, GMIP, CYFIP2, CD34, MMP11, SLC6A13, CTNNBIP1, PLAAT4, PLPP2, EZR, BACH2, HIC2, RARG, KIF4A, DNAL4, DIO3, ARHGEF9, SQOR, POM121L2,
KLF13, CSGALNACT1, NPPC, ZNF428, URM1, TGM5, BCL7A, CRELD2, TOLLIP, INSL4, CLCN3, SLC5A1, SYN1, MCUR1

Decreased expression (217):
PCNA, TLR4, PPP2R5E, CCDC86, TIMM9, LOC124907782, SNX11, ALAS1, FBXL12, GTPBP8, PECR, COG7, UGDH, HSPB1, ITGB1BP1, TMEM50A, TSEN2, BLMH, SNCA, ZW10, CCNB1, TARBP1, ST6GALNAC2, ASCC3, HEATR1,
PSMA3, HMGCS1, NR2F2, MAPK13, SLC12A8, GSTM2, CRYZ, LPGAT1, STX4, PRKCD, C5, FIS1, POLR2H, CCDC181, GNL3, LYRM4, GNAS, VPS28, CTSH, PPP2R3C, COA4, RTF2, ALDH1A1, IGFBP2, FHL2,
JUN, ZC3H7A, MRPS31, NGRN, SUV39H1, WASHC5, POLR3F, ORC6, CDKN1B, DECR1, FGL1, CHEK1, SH3BP5, LHFPL6, DBNDD1, FCHSD2, THOC7, HYOU1, IARS2, ZDHHC6, TWF2, CCP110, TMEM214, GLT8D1, TOMM34,
SYNE2, NISCH, ARHGEF17, TMEM258, METTL25B, ARPC2, ZFYVE26, MRPL33, RUSF1, APOC1, B4GALT5, E2F6, SCCPDH, BCAT1, ZNF512B, KATNIP, TIPRL, TRAPPC12, NCKAP1, DEXI, GPC1, VPS8, ADH1A, RAI14, DCAF6,
PARG, RING1, SMC3, LCMT1, PIGF, BCL2A1, PSMF1, DFFA, VGLL3, PTOV1, ITGA4, EED, EXD2, RNF2, GRN, DVL3, RAD51AP1, PCID2, YTHDF1, HEG1, NHLRC2, COPG1, TRIB1, POLK, MOXD1,
VMP1, EIF4EBP1, APCS, TMEM115, APOE, INTS9, LTBR, TMEM184C, PARK7, HERPUD1, NABP2, XPO6, FKBP1A, PHKB, NPIPB5, NFE2L1, PTPRU, MYL12B, CENPT, SPCS1, LZTR1, MRPL48, TP53BP1, CAPZB, TRAP1,
FLOT1, TCTN1, UGT2A1, DBNDD2, SPATS2, TRMT61B, KANSL1, PSG2, NAA40, JAG1, KHDRBS3, NIT2, VKORC1, NKRF, BRINP2, PIPOX, LYVE1, HSPA1B, TMEM230, UQCC1, CYP7B1, WASF3, UGT2B4, TRMT112, NBEAL2,
OGFOD1, IER5, ACADVL, CCDC59, SULT2A1, GTF2IRD1, DEK, FAM131B, AMOTL2, CTSG, MS4A4A, MTA1, BLOC1S1, ADRB2, TTK, CDO1, ATRN, TMEM222, KIF1A, MYC, ESD, ACOT9, ABCB4, SCML1, ARHGAP17,
TOMM6, PTPN1, KAT8, S100A4, GPX3, MKRN2, SAP30, HEATR3, ELOC, VAPB, ELMO2, CD58, UBE2NL, ATP7B, CTNNAL1, HTR2B, IRF3

Gene list: CRCGN014_HEPG2_24H:K01
2,6-dinitrotoluene 39.4 um perturbation at 24 h in HEPG2 (Carcinogenome)
